Gene list: RAN-14A
Species: Homo sapiens
Database: Enrichr library LINCS L1000 Chem Pert Consensus Sigs
Set type: genes differentially expressed after treatment with a drug or compound
Resource: https://maayanlab.cloud/sigcom-lincs/#/Download

Up-regulated or higher (248):
ITGA6, SCAF4, DST, OLFM4, HOXA10, SPEN, INSM1, CYB5R2, IL1RN, UTP3, SFRP1, ATP6V1D, HSP90AA1, CYP2E1, PRAME, HACL2, CNPY3, ELP1, CSAD, VOPP1, RARRES1, TBC1D4, PIK3C2B, CCL19, TNC,
DUT, EPB41L3, CDR2, GPRC5B, TCN1, ALOX5, PYROXD1, GATM, CCDC86, RTN1, IL32, ZNF83, CD1E, EPHA2, CHGB, KAZN, PRF1, NCAM1, LAMB1, SPCS3, FCGR3B, GNAS, CXCL11, CD200, EFHD2,
GC, CXCL6, TF, TRIM52, NRCAM, NRN1, GZMA, SLC12A2, PIN1, CALD1, UGT2B28, SERPINA5, CLU, FBN2, RNF128, GNG11, CTPS1, SULT2A1, MAF, LTB, LYZ, FCN1, CD40, MANSC1, CCNB1,
PTHLH, FYB1, TFF3, BHLHE41, SPRR1B, CCR2, HACD3, KRT15, SLCO3A1, C1R, MYBL1, TBX3, TM4SF4, CCT3, GBP2, PDZRN3, LGR5, TIMM17A, OXCT1, MAGEA3, ANGEL2, KLRF1, DACH1, F12, FOXG1,
ODAM, MARCKS, PROM1, CDH19, FKBP11, CBFB, TNFAIP2, ATF5, RHOBTB3, ANXA10, MBD2, RNF167, SPR, PIEZO2, SHTN1, GOT2, SLC39A14, NES, PGBD5, HOXC6, GOLGA8A, CCNB2, CXCL13, DEGS1, PLK2,
PRRG1, ST6GAL1, SLC35A5, POU4F1, ABCC10, CXCL12, TAGLN, F5, PRPS1, LIPG, PCNA, KRT14, CD8A, CKS2, PLCB4, CD27, AKT1, S100A8, POU2AF1, HSPH1, ALDH1A1, ST6GALNAC5, ARHGEF40, VAMP1, ALDH9A1,
CXCL10, MSL1, TOP2A, QDPR, P4HTM, BAZ2B, IGHMBP2, GSDMB, ISL1, TNFRSF17, ACTC1, JAM3, NPY1R, CASP2, CD163, BTBD3, ICMT, S100B, ENGASE, CAPRIN2, CPQ, PDLIM4, FGL2, SERPINB5, CDH2,
C7, MYRF, CXCL1, PLEKHJ1, LACTB2, PI3, AIM2, KRT13, LCK, SYNM, WHRN, TMEM176B, MCOLN1, GTPBP8, NELL2, IRF2, TIMM17B, LEF1, NEK2, GBP1, MPPED2, MPHOSPH9, MEOX2, VCAM1, SECISBP2,
AMIGO2, HLA-DQB1, CANT1, GZMH, IKBKE, NCK2, MGAT2, KPNA2, ARPC5, TSPAN15, C1QA, MAGEA6, SACS, SAMHD1, NT5DC2, ALDH1A3, SH3BP4, PAN2, FANCL, KIF20A, CXCL5, MPC2, RBP1, TMEM51, CD14,
CTSC, CYP2C8, GZMK, MIA, GCA, TMEM176A, KRT23, FCER1A, MAPRE2, MS4A6A, GLCE, ARPP19, PRC1, DDX39A, RRS1, ADAM23, RGS3, FMO3, FIS1, ST3GAL6, ADO, MAGEA12, AUH

Down-regulated or lower (250):
ABCC4, ABI2, ACAT2, ACSL5, ADAM9, ADCY2, ADK, AGR2, AHCYL1, AK4, AKR1C1, AKR1C2, AKR1C3, AKR7A2, ALDOA, AMPD3, ANGPTL2, APLP2, AQP1, AQP4, AREG, ARMCX2, ASAH1, ATF3, ATP5PD,
AZU1, BAD, BMP2, BTG1, BTG2, BTK, CA2, CA4, CAPG, CCL20, CD55, CD9, CDH1, CFB, CILP, CKB, CLDN3, CLEC11A, CLIC3, CLIC5, COCH, COMP, CPA3, CPM, CRABP2,
CRISPLD2, CRYBG1, CSNK2B, CTSG, CYP4B1, DCXR, DDAH2, DDIT4, DFFA, DHCR7, DOP1B, DSP, DYNLT1, EIF3M, ENO1, EPCAM, EPHA4, ESD, EXPH5, EZR, F3, FADS1, FADS2, FAM107A, FGG,
FLRT3, FOLR1, G6PD, GAB2, GADD45B, GM2A, GPM6A, GPM6B, GPRC5A, GPX3, GSTP1, GSTZ1, GULP1, HAL, HERPUD1, HIC2, HLA-B, HMOX1, HOPX, HPGD, ICAM4, ID1, ID3, IER5, IFT57,
IGFBP2, IKZF1, IL10RB, IMPDH2, INAVA, INSIG1, IRF7, IRS2, IRX5, ITGB1BP1, JAG1, JOSD1, KLF10, KRT18, KRT19, KYNU, LAGE3, LAMP1, LAPTM5, LCP1, LDOC1, LGALS1, LGALS3, LIMCH1, LPL,
LRRC17, LSM5, LTA4H, LTBP1, MALL, MAN2B1, MAOA, MAP4K4, MED6, MGLL, MKNK2, MLC1, MRC2, MSMB, MT1E, MT1F, MT1G, MT1H, MT1HL1, MT1X, MTMR11, MXRA7, MYB, MYOF, NBL1,
NDNF, NFATC3, NINJ2, NLRP2, NME4, NOTCH3, NR4A1, NR4A2, NR4A3, NRP1, NT5E, OSBPL9, OSMR, OSR2, PCSK1N, PDGFRA, PER1, PER2, PITPNC1, PLIN3, PLPP3, POSTN, PPDPF, PPP3CA, PRDX1,
PRKCI, PTPN1, RAB11FIP1, RAB20, RAB6A, RAMP1, RASSF2, RBMS1, REEP5, REL, RGCC, RGS17, RHOC, RHOF, RIPK2, RNASET2, RPS4Y1, RPS6KA2, RSL1D1, RUNX1, S100P, SAT1, SCD, SCGB1A1, SCGB2A1,
SCUBE2, SERPINH1, SFRP4, SFTPA2, SFTPB, SFTPC, SFTPD, SGPP1, SH3BP5, SH3YL1, SIK1, SLC24A3, SLC39A4, SLC67A1, SLC7A11, SPAG9, SPARCL1, SPINT1, SPINT2, SPON1, SPRED2, SPRY1, STK24, STX1A, STXBP2,
TACSTD2, TENT5A, TGFB1, THBD, TM4SF1, TMC5, TMEM135, TNNC1, TNNT1, TPSAB1, TPSB2, TSC22D1, TSPAN3, TTC3, UGDH, UTP14A, VTCN1, WT1, YBX3, YTHDF1, ZBTB16, ZNF331, ZNF43, ZNF430, ZNF91
